Organism: Homo sapiens
Source: CM4AI KOLF21J CRISPRi Gene Perturbation Atlas, Harmonizome

Up-regulated genes (362):
AIM2, MLLT3, SCN11A, CCDC22, SEMA3F, ZNF653, SRPK2, P4HA2, ENPP2, NUTM2E, MORN2, NAV1, TMEM278, PGBD1, SSH3, C17orf100, PCDH9, CYP7B1, LTBP3, TRPC5, PLXNC1, SH3BP4, KHNYN, IL15, ATG4A,
MYO18A, ZNF665, TP53I3, PTRH1, TRPC5OS, DNAAF8, TRIT1, RBBP9, VIL1, FAM117A, IL17RE, CNOT12, NXF1, EML3, SNAP25, TTC21A, LZTS3, AJAP1, MAD2L1BP, INHA, MIOS, PF4, AARS2, ARFIP2, LOC730098,
CR1, SLFNL1, SLC13A4, CD248, MNT, CPEB1, AKR1C1, NRIP3, PPARD, CHMP4C, GPATCH3, ZNHIT2, SLC37A4, RASAL1, ARMC3, ARID4B, CD83, LAMB2, DGKG, COLEC11, CEP41, HTR1D, MAK16, SLC25A14, AMPD2,
FEZF1, ZBED8, FCRL5, SQOR, CHRM2, CYP4V2, NR6A1, TMED9, MAP3K4, INSC, RASGEF1C, IP6K3, DNAI1, SCAND3, TMOD2, MAP3K14, NFATC1, IBA57, GAL3ST4, LACC1, PCGF5, CENPE, EEF1A2, RNF112, ARHGAP28,
IL6R, ATP6V0E2, C2orf15, NEDD4, C19orf44, SEMA3B, MKRN2OS, SLC25A53, COX7A2, ZBTB20, ACOT2, UBAP1L, SPIB, BRD3OS, TBC1D19, ZNF221, CNIH2, LIN54, ARSJ, PTGFRN, ZNF205, SEMA6D, GALNT6, ERMARD, CASTOR1,
GPR68, C8orf76, SMURF2, SKIC8, LIN7B, STX4, CNNM4, LIG4, SYDE1, WLS, PCDHB16, NTNG2, MMP14, ENPP4, FAM204A, CEACAM1, SPATA24, TBC1D30, ZNF469, RERG, CD200R1, PCDHGA8, PRSS53, ELFN1, TGFA,
CLCN1, WFDC3, ENPP3, TMC1, IL20RA, CACNG4, GABRG3, SLC16A8, ADGRA2, ANKRD13B, NR4A3, VAMP4, GEMIN7, OR1F1, TRMT61A, NME5, PLA2G3, MYOM1, EYA2, KDM4D, ZNF552, PPFIA4, ZNF577, KPNA5, SPDYE10,
IFI27L1, TINAGL1, NFS1, ASAH2B, AMER1, NUDT12, TFF3, ACTR8, PDGFRL, CERCAM, ABHD14B, ACCS, PHC2, IL18, SMYD2, XPA, ZNF837, MUSK, DMWD, DNM2, PLD6, ZNF395, RPL13A, SCRG1, RAI1,
AJUBA, SLC12A1, LDHC, TSHZ3, MYOCD, ZC2HC1C, TMX4, TANC1, TOB2, NRN1L, AMOT, BSPRY, OLFML2A, ADAMTS18, PLAC1, MAOA, MCOLN3, PIGS, PABPC4L, LRRC8E, NPIPA8, TYMP, PDZK1, ELK4, RPP25L,
ZBTB7C, CSTF2T, YPEL4, ARL6, TWIST2, WNT5B, HLA-DMA, ZNF750, PABPC5, RNF145, DAGLA, FANCG, SFXN4, MOXD1, RNF215, GTPBP6, ZNF23, IRS2, TMEM59L, XKR9, DUOX1, ZNF786, BOLL, NIPAL3, TMEM196,
PLCD3, HSPA12B, WDR88, ZBTB49, GABRG2, TENT4A, RTEL1, SPAG1, ADCYAP1R1, RETREG1, STAM2, SYPL2, SLC22A5, CLVS1, PENK, NTMT2, GRK6, TRMO, SPRTN, TIGD6, SMYD5, IQSEC3, TPD52L1, ZSCAN16, ZCWPW2,
CACNG2, NT5C1B, MOB3A, NT5C2, HEPHL1, CYP2B6, SGSM1, SSR3, SKAP2, RPS5, CYP27A1, SLC9B1, MYLK, SMUG1, BTBD17, TSLIG3C, TIGD5, NPAS2, BRD4, SLC25A30, AHDC1, VKORC1L1, CSPG5, ZNF319, TIE1,
TSPAN31, NDST3, DNAJC9, ZBTB9, TMEM269, LOXL2, HAUS8, CPLX2, SMTNL2, SEMA3G, MYLK4, JMJD4, LY75, ZFAND2A, ZNF778, ZBTB18, SSUH2, PDCD11, MAP7D1, IRF6, ARHGEF38, TOE1, MARCHF11, DNAJB4, DBF4B,
ADAMTSL4, TMPPE, SDC1, SLC29A4, ZNF350, WDR13, ART1, FSTL3, LRRC4, PRSS27, PNMA8A, DRC10, MEOX2, HIP1R, MYRFL, ZNF804A, SHROOM1, ETNK2, ZFYVE1, CHST3, THAP12, ZNF763, OSBPL5, TKFC, TRMT9B,
MUC4, ANKRD16, DHRS1, PRR5, FAM228A, TBC1D17, STARD10, SMIM18, PRXL2B, CCDC63, TRAPPC14, FAM151B

Silenced gene: GLMN
